Gene list: Clemizole
Species: Homo sapiens
Database: Enrichr library LINCS L1000 Chem Pert Consensus Sigs
Set type: genes differentially expressed after treatment with a drug or compound
Resource: https://maayanlab.cloud/sigcom-lincs/#/Download

Up-regulated or higher (247):
ABHD10 ACAT2 ACOT9 ADD3 ADI1 ADIRF AGL AHCY AHCYL1 AK4 AKR7A2 ALDH4A1 ALDH5A1 ALDH6A1 ANPEP ANXA11 AOC1 AP3B1 AQP4 AREG BCL2A1 BCL3 BHLHE41 BLNK CA12
CA2 CALML3 CAMK2N1 CAMKK2 CAPG CARMIL1 CBX1 CCNB1 CCNB1IP1 CCNB2 CCR1 CCT2 CCT4 CD1E CD40 CD74 CD83 CD9 CDCA4 CETN2 CIAO3 CKAP4 CNDP2 COL4A3 COL5A1
COL5A2 COL6A1 COPA CRABP2 CREB1 CRIP1 CRYBG1 CSE1L CTSB CTSE CXADR CXCL2 CXCL3 CXCL5 CXCL8 CYCS DAZAP2 DCXR DDX3Y DEFB1 DLD DYNC1LI2 E2F2 EFNA1 EFNB2
EIF1AY EMX2 ENO1 ENO2 ESD F3 FABP7 FAM107A FBP1 FCER2 FGFR3 FN1 FOXE1 GALC GASK1B GATM GDI2 GFAP GGCT GINS1 GINS2 GLDC GLUL GPRC5A GSTP1
GTPBP8 HAT1 HGD HLA-DRB1 HMGB1 HMOX1 HSBP1 HSP90AA1 HSPD1 ID1 ID3 IFT122 IL1RN IMPDH2 IVNS1ABP JAG1 JOSD1 KCNJ15 KCNJ16 KCNJ2 KIF1B KRT13 KRT19 KRT6B KRT8
LAGE3 LGALS3 LGALS4 LGALS9 LHFPL2 LMO4 LOXL2 LRRC15 LSM5 LTA4H LTBP1 MAP7 MAPK1 MARCKS MBTPS1 MCTS1 MGAM MMP12 MT1E MT1F MT1G MT1H MT1HL1 MT1M MT1X
MTF2 MTHFD1 MYH14 NAGK NAT1 NBL1 NFATC4 NPR3 NRCAM NTRK2 NUDT21 NUP107 NUP37 NUP85 ODC1 PBK PBX1 PCLAF PDE8B PFKL PGF PGK1 PHGDH PI3 PKM
PLAUR PLPBP PLPP3 PNMA8A PPA1 PPP1R3C PRDX1 PRDX4 PRMT1 PRPF4 PSMC3 PTER PTPRD PTX3 PURA PVALB QDPR RAN RANBP1 RASSF2 RELB RGCC RHOB RIOX2 RPS4Y1
S100A10 S100A2 SDC2 SDC4 SELE SERPINA1 SET SH3TC1 SIK1 SLC17A3 SLC1A2 SLC25A37 SLC39A8 SLC4A4 SLC7A7 SNX5 SPINK2 SPINT2 SPOCK1 SPP1 SPRR3 SRC SRSF1 TACSTD2 TAGLN2
TCF4 TFF1 TGIF2 TNFAIP3 TNFAIP6 TUBB TUBB2A U2AF1 UBE2C UBE2G2 VBP1 VEZF1 XPO7 YWHAQ ZBTB38 ZNF207 ZNF331 ZNF395 ZNF532 ZNF586 ZSCAN18 ZWILCH

Down-regulated or lower (241):
ABCC4, ACTA1, ACTG2, ADCY9, ADH1B, ADIPOQ, ADRA2A, AGTR1, ANKRD11, AOC3, APOD, APOE, AQP3, ASPH, ASS1, AXIN1, AZGP1, C2CD2, C2CD5, C7, CADPS2, CALD1, CALML5, CAPN2, CARHSP1,
CAV1, CBR4, CCL19, CCL5, CCL8, CD8A, CDKN2A, CELF2, CELSR2, CHAC1, CHRDL1, CITED2, CLINT1, CNN1, COCH, COL14A1, CREBBP, CRISP3, CST1, CST7, CTSA, CTSW, CUTA, CXCL12, CXCL13,
CYTL1, DAXX, DDX42, DES, DEXI, DHCR24, DLK1, DNAJA3, DST, EDNRB, ELK3, EMC7, EMP2, ENAH, FAM8A1, FAXDC2, FBXW11, FGF13, FHL1, FILIP1L, FMO3, FRZB, GADD45A, GAL, GDF15,
GLRB, GLS, GNAI1, GNG12, GPC3, GPRC5B, GPSM3, GRB7, GRSF1, GYPC, GZMA, GZMK, HAUS3, HCFC1R1, HECA, HGF, HMGCS1, HOMER2, HOXC6, HS3ST3A1, HSPB8, IFRD1, IL2RB, INPP4A, IRS2,
ITGA4, ITM2A, ITPRID2, KAZN, KCNS3, KIF14, KLRK1, KRT23, LBH, LDB1, LDB2, LEF1, LEPR, LIMS1, LPAR6, LTF, LYPD1, MAP2, MAP4K3, MFSD1, MGP, MMP1, MPPED2, MTDH, MYH11,
MYLK, NAV3, NCALD, NCOA2, NKG7, NME3, NPY1R, NR2F2, NSG1, NTAN1, NTHL1, NUPR1, OPN3, OSBPL10, OXTR, PALMD, PAM16, PDLIM3, PDZRN3, PGGHG, PGRMC2, PHTF2, PIEZO2, PIGG, PIM2,
PKP2, PLA2G12A, PLAAT3, PLAAT4, PLAT, PLK2, PLN, PPARG, PPL, PPP1R1A, PPT2, PRF1, PRG2, PRKAR2B, PRKCH, PRUNE2, PTCH1, QPRT, RAI2, RAP2B, RB1CC1, RBBP6, RBP1, RELN, RGL1,
RGS4, RGS5, RND3, RPRD2, RTN2, RUNX1T1, S100P, SEC63, SEMA3G, SERINC5, SERPINF1, SEZ6L2, SHC1, SIRT3, SLC29A1, SLC35E2B, SLC35F2, SLPI, SMARCD3, SMURF1, SNRK, SOCS2, SORBS2, SPCS3, SRPX,
ST3GAL6, ST6GALNAC5, STAB1, STAR, STIMATE, STK10, STK26, STK39, STUB1, SYBU, TAC1, TAGLN, TARP, TBC1D4, TBC1D8, TBC1D9, TFPI, TGFB1I1, THAP11, THBS1, TMT1A, TNFSF10, TPP1, TRIB2, TRIM2,
TSC2, TSPAN13, TTN, TUBA4A, USP7, VAMP1, VLDLR, WASF1, WDTC1, WT1, XCL1, YES1, ZFAND6, ZFPM2, ZNF263, ZZEF1
